Gene set: BRD-K59182232
Species: Homo sapiens
Database: Harmonizome dataset LINCS L1000 CMAP Chemical Perturbation Consensus Signatures
Set type: small molecule perturbation
Association: gene-small molecule associations by differential expression of gene following small molecule perturbation
Measurement: gene expression by L1000 assay

Increased expression (234):
MMP27, SH2D3C, MTMR2, NPY6RP, KCNH6, CST1, STAB1, CTSC, ATG10, PCBD1, GIMAP6, LIMS3, PCDH12, ALG8, SIX1, FBXW10B, DAB1, CST4, TRIO, TNS2, PIGK, PSG1, ITGA4, FANCL, DPYD,
RET, TASL, TMEM109, DNAH2, WSCD2, FN3KRP, RPL23AP32, EMID1, MRPL9, TBX6, ENDOD1, PRPS2, SGCE, PDE6B, MRPL3, ATP5MC2, SCN10A, TOX, KCNJ9, HLA-F-AS1, LIMA1, DPAGT1, SLC12A7, ADGRF5, FADD,
TNIP2, FOXI1, ERAP1, BICC1, CSN3, DPP4, GNG12, GNL3L, LIMS1, CCNJL, RAB8A, SLC34A2, DYM, RFXANK, FBXW4P1, F2RL3, GSTCD, LPAR1, WIPF1, MINDY3, PRDM5, PHC3, OGFOD3, ZBTB24, RCAN2,
VIM, SPRY1, TRIOBP, ACKR4, FAM86C1P, CYP2U1, HPSE2, NDNF, RPAP3, ABI3BP, GPKOW, RALGPS2, TMEM204, RECK, HARS2, GNG10, HS3ST3B1, IGFBP7, SLC12A8, PGS1, UCP2, GCFC2, NNMT, CDC14A, DCHS2,
SLC35F2, HADHB, NME3, GPR20, MRE11, KCNJ2, NEUROD4, HTR1F, IL20RA, SNRPE, SEPTIN9, PPP4R1, SPTLC3, CCDC25, CSN2, LCE2B, STAMBP, PGRMC1, CD248, GRPR, PTPN12, SKIC3, MAB21L1, RBPMS, CTDSP1,
KLHL28, NUP43, GNAT2, WWC3, PFN1, HFE, LATS1, RSAD1, ALG3, DENR, LAMA4, APEX2, LAPTM4B, LGALS13, TMEM212, IL37, PLXDC1, CER1, H2BC14, ABCA3, PIP, PKP4, DOCK10, MRPL12, SHLD2,
SNX19, NOAZFP, GRM6, PSG7, ZWINT, ECI2, RBMS3, CTBP1, PGLYRP4, MTHFD1, KLHL29, ENOPH1, TRAF5, ARSJ, PSG4, CRIM1, ADCY7, BANK1, SERPINB1, TBC1D29P, PROS1, PTGER2, PEF1, FGF20, PTP4A3,
U2AF2, CTDSPL, AK5, SPATA20, NRIP2, F2RL2, TGFB1I1, DMBT1, AMOTL2, PON2, HLTF, TCP10L, AQP6, OLFML2A, RGS5, HOXB7, SLC75A1, FHL2, KRT38, DNAJC9, COPS6, APBA3, LIMCH1, CCND2, CTSL,
MPG, NAA15, ZNF783, DUSP6, UBA2, ALDH1A3, TAS2R4, TTC28, SERPINH1, TLR5, PCDH11X, ANXA7, CHD9, LOXL2, LRP5L, INSL3, PNPO, TMEM126B, CD34, PGLS, PDE3A, ITPR2, DNAJA3, C1orf50, ARMCX2,
TSEN2, CTNNA3, SIX2, SCN7A, GALNT7, PFAS, COA4, ZBTB20, PYCARD

Decreased expression (178):
ORM1, CDC37L1, PPP1R1A, GLUL, RPL21, ZC3H13, ADGRA3, F3, RAD51, CDK8, MAD2L1BP, KIF5C, DPF1, S100P, ESPL1, FURIN, CES1, RPS23, CDC25A, RBM38, ALDH4A1, TCEAL2, SYK, ALB, TSGA10,
MKI67, HOXD10, CYRIA, RUBCNL, GPNMB, CNN1, VRK3, RPL41, RPL23A, ZNF106, CA3, RXRA, CAMK2B, GPR162, KCNMB1, RPS4X, RPS18, ZNF215, ST13, CDC34, TMEM158, TAGLN3, NSUN3, HOXD11, DEF8,
FGFR3, C5AR1, CEP55, FBXO41, ATOSB, HIC2, ELANE, RPS15, HAND2, TREML2, ARSB, RNF38, NTSR1, CLTCL1, SFMBT1, PCSK1N, BLM, SLC6A16, MARF1, ING1, SAA4, MAT1A, AGO4, GRP, CTRL,
ARHGEF4, MS4A3, CTSB, TRPM4, RNF6, MED9, ASGR1, ZBTB39, CEBPA, AMBP, PCNT, KLHL18, PAX9, ID4, RPGR, TSPYL2, DBF4, RNF123, HAUS6, KDM7A, DUSP8, SLC14A1, DPP6, YKT6, VPREB3,
MST1, MYOM2, BCORL1, INPP5A, LMOD1, CEP76, DUSP26, RPL7A, ALOX12, STMN4, ORC1, ANGPTL4, LIMS2, EEIG1, RMND5A, PKMYT1, SLC5A2, ACTN2, RCL1, BZW2, PEG3, PBRM1, PINK1, REEP2, BPGM,
MVD, CENPO, JAK2, RPL39, KCND2, NELL2, CHAF1B, REG1A, HECA, STX7, GCHFR, ZKSCAN5, CPAP, CHCHD7, PARP16, MAOB, SMARCC1, OLFM4, ALDOB, IRF6, NPTN, HRK, HSD17B6, USP2, OAZ2,
CHMP4A, BMP7, CCNJ, BORA, GDAP1L1, FUT3, POLE, NCAPH, NUP58, PAH, PIAS1, SERPINA4, ZBTB5, DEDD, FIP1L1, BNIP2, MICB, DHRS9, PAGE4, MYH7, GAD2, ULBP2, MYD88, ATAD2, INPP5J,
ZNF646, AARS1, PLA2G7
